Organism: Homo sapiens
Source: Harmonizome dataset LINCS L1000 CMAP CRISPR Knockout Consensus Signatures
Set type: gene perturbation
Association: gene-gene associations by differential expression of gene A following perturbation of gene B
Measurement: gene expression by L1000 assay

Increased expression (249):
S100A8, LTF, TACSTD2, MAP7, ZDHHC6, PDZK1IP1, LCN2, GPNMB, MSMB, S100A9, GALNT7, P3H2, WT1, MMP7, TPD52L1, PDGFC, CTNND1, CITED2, RGCC, EMX2, PLAAT4, AZGP1, KRT19, TMEM158, TNFSF10,
ARHGEF3, LAMP3, KLK2, GJA1, NUPR1, KLK3, SIRPA, CDH3, OSBPL10, CA12, KLK10, TMPRSS2, ARNT2, CSTA, PFKM, ACP3, CXCL9, SLC44A4, TBC1D9, CTSH, NKX3-1, ABLIM1, NXN, ZBTB18, TSPAN1,
SPINT2, ATP6V1D, MAP3K5, GALNT3, PRPF4, DDAH1, CRISP3, ITPR1, ACP5, BTG2, OAZ3, ALOX5, SCEL, TRIB2, KRT7, ARID1A, CD46, RAD23B, NOX4, SGK1, SPRR3, PIEZO1, H1-2, MMP9, CDS1,
CD52, CHI3L1, IPO13, ACSL1, CLDN7, PRSS8, VLDLR, S100A12, KRT15, LGALS2, PIK3CA, CLDN4, EHF, CXCL11, SLC7A8, KCNS3, CEACAM6, ANXA3, PLXNB2, TFRC, CLCA2, MEIS2, ADM, MET, MARCHF6,
SLC7A7, FTH1, CTBP2, NPR3, CD38, KRT13, DRAM1, QPCT, RIN2, LIMCH1, ALDH3A2, RBM47, CD55, PPP3CA, CA11, CLEC5A, TFEC, PLA2G7, CXCL1, STX3, CD44, ITGA3, LPAR6, KLK11, IDH1,
VEGFA, CRYAB, PPP1R15A, ST6GALNAC5, SLC6A8, H2BC5, TLN1, BAZ2B, MALL, PRKAR2B, SVIL, LYZ, CADPS2, IL1RN, ANXA1, HBD, CRYM, MB, TPSAB1, CDC34, WWC1, MNDA, SERPINB8, ADAM10, PLK2,
CD9, MICAL2, RND3, PRKCI, SLC2A5, TSC22D1, HECA, MYRF, NVL, LRP2, BMP7, DSC2, WASF1, CD74, STK38, PKD2, MGAM, SBF1, CAMP, PCP4, ZDHHC11, AHSP, TMC5, CCNG2, GALNT12,
CLGN, TPM4, YME1L1, FXYD3, FOLR1, H1-0, ZC3H12A, SLC1A1, ARG2, FGD6, SOCS1, IMPA2, EPCAM, MTRR, G6PD, NIBAN1, CRABP2, CD1E, CTSZ, SSBP3, KLK7, TUG1, PMM1, PAGE4, ATXN10,
RERE, PLCL2, SERPINB5, PPL, ESM1, ARMCX1, MSMO1, MID1IP1, NELL1, SH3YL1, HDAC9, BBOX1, CDC42EP3, LRP5, ZHX2, DGKZ, HPGDS, SLC39A8, RHOBTB1, LUM, GARS1, KL, ARHGAP29, IFT57, SLPI,
GUCY1A1, PTK2B, OGDH, BCL11A, SAV1, SIK1, HACD1, CA9, SULF1, SCARB2, GGT1, IDH3B, FBXL5, KRT17, IDO1, ALOX15B, CYP4B1, PEX6, DLG1, SYNE1, CUL1, CHIT1, LXN, DNAJA3

Decreased expression (249):
SYNGR3, FABP1, SPINK1, MBD1, ISG15, GPM6B, CLU, UGT2B15, TFF3, FABP5, SYBU, F3, COL9A3, CHEK2, LAGE3, ABCA8, MT1E, TUBB2B, GAPDH, CXCL14, PGAM1, FGB, GPX2, PHLDA1, PUF60,
TTR, GGH, S100B, MT1H, ADH1C, TAC1, DCHS1, APOB, MT1HL1, JAM3, COL14A1, C9, MSX1, ACKR3, CYP3A4, UGT2B17, FGL1, ADH1B, FGA, MT1X, GAS2, BEX1, CPS1, PLP1, CDO1,
DLK1, SRPX, MT1F, RELN, AKR1C2, ALB, ITIH2, ANXA5, MT2A, ATP8B1, FCGBP, HEATR1, TGFBR3, CDCA4, FXYD6, NR1I2, FGFR1, AGT, SLC39A14, LGALS1, SCRG1, XPNPEP1, NPY1R, LEFTY1, UGT2B28,
SERPINC1, CXCL12, APOA2, OASL, ZNF721, UGT2B4, HPR, DNASE1L3, HSD17B2, USP7, RPA3, APOC2, CPB2, PABPC3, AHSG, ARHGEF40, APOH, CFH, APOA1, AKR1C1, DHRS2, DNAJC6, L1TD1, EDNRB, PTCH1,
ENO1, IL17RB, PCK1, POLR3G, CALCA, FEZ1, SELENOP, TYRP1, ATG3, HNRNPL, SST, IFI27, MEN1, PLEKHB1, MT1G, DMD, KRT20, SERPINA6, C8orf33, KRT10, PLLP, MAB21L2, ABCB1, TFPI, ELOVL2,
GBA1LP, ANXA6, CLCA1, FBXO2, TCF7, CLEC3B, SULT2A1, FGG, HAL, HMGCS2, CYP2C9, TBCA, SLC25A15, L1CAM, MIA, C4BPA, IFI6, CX3CR1, APCS, GMDS, NPIPB3, ZCCHC24, NID1, PBX3, MRPS30,
MAGEA3, HIGD1A, JPT1, CFD, GLDC, AMBP, TMEM255A, GTF2H2B, TPBG, HAUS2, EIF4E2, SERPINF1, EIF5A, DIMT1, LAPTM4B, ZG16, LANCL1, CCL21, F2RL1, MAGEA12, FGFR3, PAH, EPHB2, F2R, PDGFD,
IFITM1, ITIH1, ADH6, SERPINA7, HEPH, IFI44L, IGFBP1, TSPAN7, F9, NAT1, UBE2E3, SERPINA1, APOC3, ELF1, IFITM2, CRABP1, LYPLA1, ATP10B, PRDX4, PLK1, MFAP4, MTTP, SERPIND1, HP, FERMT2,
GCH1, PMP2, CRP, CYP3A7, C1R, SYT11, CTH, MAMLD1, ZNF160, CYC1, OCRL, COX7A2, RPS5, CPT1A, NSG1, GOLGA8H, ITIH3, RAPGEF5, MAP2K6, NRN1, CDH2, LGALS4, NSF, SNX7, PWP1,
LGALS3BP, STT3A, CH25H, CASP2, ENOPH1, AKR1B10, OLFM1, MBL2, KIF1A, PRR11, MATN2, REG3A, PPIF, PTPRN2, ID3, DDHD2, STMN2, NAP1L3, SOX10, NAP1L1, STK10, MPDZ, EIF4EBP1, FSTL1

Gene list: SEMA4G
sema domain, immunoglobulin domain (Ig), transmembrane domain (TM) and short cytoplasmic domain, (semaphorin) 4G. Semaphorins are a large family of conserved secreted and membrane associated proteins which possess a semaphorin (Sema) domain and a PSI domain (found in plexins, semaphorins and integrins) in the N-terminal extracellular portion. Based on sequence and structural similarities, semaphorins are put into eight classes: invertebrates contain classes 1 and 2, viruses have class V, and vertebrates contain classes 3-7. Semaphorins serve as axon guidance ligands via multimeric receptor complexes, some (if not all) containing plexin proteins. Multiple transcript variants encoding different isoforms have been found for this gene. [provided by RefSeq, Feb 2011] (NCBI Entrez Gene Database, 57715)
Link: https://ncbi.nlm.nih.gov/gene/57715
